# PTEN KD human GSE7562 sample 1368

Organism: Homo sapiens
Source: Enrichr library Gene Perturbations from GEO
Set type: genes differentially expressed after knockdown, knockout, mutation or overexpression of the named gene
Resource: http://www.ncbi.nlm.nih.gov/geo/

Up-regulated or higher (288):
TARP MYO5C RNPEP CASC3 STRA13 UCP2 IDH2 ATP6AP1 PRDX1 MSL1 GSDMB IER2 IRX3 NBPF14 MED1 SUSD2 NDUFC1 LACTB2 EIF3CL NDUFB10 REEP5 H19 RPL12 S100A8 GUSB
LGALS3BP TSPAN13 TALDO1 AURKA ANXA6 ETFA S100A16 GGCT POLR2L SACK1D NDUFS6 NACA H2AZ2 DECR1 PPA1 RPS13 AP2M1 MRPL32 MGST1 EMP2 GDPD3 COX6C ERBB2 NBPF10 ACAA1
ID3 PSAP S100A14 RPS2 BZW2 RPL21 TSTD1 NDUFA3 MLH1 HIGD2A MT-ATP6 TXNL4A ALDH2 ATP6V1F MRPS21 CHCHD1 GNAS CD99 SNRPD2 MCUB CALU ATOX1 PSMD3 H1-0 NDUFS2
IARS2 SLX1B MT-ND2 STARD10 MEST JTB FIS1 NUPR1 RTRAF RAB5C ARPC1B XBP1 ATAD2 RPL30 RPS27 HK1 UBC COXFA4 RNF114 ROMO1 GPNMB EIF4B ATP5F1C TRIB3 SNHG8
TMEM14B MRPS24 MIMS2 OTUD6B-AS1 GLB1 EIF3H SDHAP1 CRABP2 NHERF1 RPL41 CRIP2 CUTA KRT18 TFRC ZNF217 CLIC3 RPL4 CERS2 CTAG1A ANXA7 MRPS16 SBDS GLUL GRB7 MYD88
SERHL2 PMEPA1 RPL13A PIGP ATP5PF ASS1 RHOB RPS14P3 SGCE DHRS2 GPD1L INHBB C17orf58 RAD21 MAGEA6 UFC1 MRPS28 MT-CO1 VTCN1 CLU CEP15 HADH NDUFAB1 VDAC2 VAMP8
RPS24 HILPDA UQCRC1 UBA52 SND1 DSTN RPL10A NDUFB9 GAPDH CISD1 IDH3B S100P SSR2 RPS17 CANT1 RPL13AP6 PPIA P4HB RPL19 FXYD3 TP53INP2 NOP53 KRT7 HEBP2 RPN2
MRPL53 MRPL13 NQO1 PON2 PGRMC1 ZWINT UQCRH TMEM14C S100A4 ALG8 TXNDC5 SDHA HSPB1 RPL15 DAP3 COX6B1 TDP2 MALAT1 QARS DYNLRB1 RPS19 FAR2 TOB1 MED24 POLD2
RPSA MRPS7 ATP5MG HNRNPA1P10 C12orf57 TOMM7 TRPS1 RPS3A EIF4A3 PRXL2B TMBIM4 MIEN1 RPS18 GRHL1 SEM1 ADK EFNA1 MT-CO2 MB CD24 LANCL1 HERPUD1 RPL14 CXXC5 PP14571
DBI MAGEA3 H3P6 TM9SF2 PTTG1IP NBPF15 GSTM3 TMEM126A MLPH EIF3K GDI2 GPI KRT19 POLR2J PBX1 DCXR MDH2 NBN TAGLN2 SYNGR2 ATP5PD SELENBP1 RPL22 CRELD2 UBL3
NHP2 CPNE3 TPD52 AGR2 SPCS2P4 KRT8 H2BC12 RPL3 LTAP1 NAXE RPL23A DCAF6 PMPCB NDUFA13 RPS16 IFI30 RPS21 SLC25A6 HSD17B10 NPM1 TFAP2C RPL34 NT5C3B NDUFS5 CDK12
EFHD1 RPS11 MAL2 PPT1 IGFL1 CREB3L4 SLC5A6 DERL1 MT-ND4 RPL32 PCBD1 CKMT1A SERHL

Down-regulated or lower (312):
ARPC2, COXFA4L3, EIF3G, PDCD10, TOMM5, CKS2, MT1E, UQCRB, FADD, SERPINB4, EFR3A, HACD2, ITGAE, PMCH, DSG2, PFN1, RUVBL1, RCN1, TUBA4A, PRSS3, FGFBP1, PLAU, EPS8, ZNG1A, KARS1,
CCL20, IGFBP3, FGB, AMIGO2, ACTN1, SKP1, DTX3L, PKM, CTNNAL1, CPNE1, EIF2S2, RAP1B, PI3, ITM2B, UHRF1, FGG, TSPAN8, RPL27, ARPC3, STEAP1, PIP4K2C, S100A7, KRT15, CXCL8, MELK,
PTDSS1, NIPSNAP2, HLA-G, TAX1BP3, ACTG1, NMU, CORO1C, NOP10, HPRT1, PFKFB3, CFAP20, DHX15, UQCRQ, RNASEK, AKR1B1, PSME2, VBP1, FTL, RPL23, PSMB3, DDX47, CDH1, CXCL5, SETP4, PSMA6,
DEFB4A, ANXA2, MRPS23, UCA1, CD47, SNHG6, SQOR, RAC2, SSR4, IFITM3, S100A11, EIF3E, HSBP1, YWHAZ, NPTN, B2M, NAA50, NMI, RTN4, PDZK1IP1, CIAO2B, TMEM14A, OCIAD2, IFIT1, GPRC5A,
SRSF2, CXCL1, PIR, TXN, DKK1, ANXA3, JPT1, NNMT, FHL2, MRFAP1, HLA-C, BST2, COPS5, RRS1, PGAM1, TNFRSF21, PABPC3, TUBB4B, TPI1, ANXA8, CDH3, CCT6A, HLA-B, PHB1, MEA1,
AATF, VOPP1, PLOD2, NFKBIZ, PLSCR1, CHCHD2, LCN2, ITGA6, POP5, CBX1, PTMAP5, SGK1, PSMC6, APOBEC3B, AKR1C3, UBE2E3, CLDN1, OS9, SFN, HNRNPK, MT1X, HIF1A, MIX23, CMSS1, ATP6V0D1,
ANXA2P2, NONO, COTL1, PSMB6, PLS1, RPLP0P6, SEC61G, ATP1B3, CHI3L2, GPX1, MCM2, PGK1, KRT6A, S100A10, GSTP1, PYGL, GBP3, COPS3, HSPA5, SLC38A2, LOC645166, BZW1, SLBP, MAGEA4, PSMD10,
TCEAL4, IFI27, GHITM, PFN2, IFIT3, TOMM6, MT2A, GABARAP, ERRFI1, IFITM1, ITGB1, CA2, LDHB, NETO2, SLIRP, MYO1B, HDAC1, RPL24, SERPINB3, LOC100505584, TGFBI, LY96, XAGE1B, GNG10, GABARAPL2,
SDCBP, TSPAN1, MAPRE1, ARMCX6, DNAJA1, FXYD5, PSMD11, ADM, DKC1, LASP1, POLE3, LYSMD2, CETN2, GNS, ERH, GTF3C6, F3, MET, ATP6V1C1, TIMMDC1, DDIT4, KRT13, C19orf33, DARS1, SPRR1B,
MCM3, NPC2, EIF2A, TCN1, MALL, CNBP, PTGS2, LAMB3, HLA-A, CSTB, ECHDC1, LY6D, PDLIM1, GSTO1, PCNA, PLS3, RPL36AL, SDC4, SNRPF, LANCL2, LGALS3, MRPL3, S100A2, LAPTM4B, UGT1A10,
RPN1, C1QBP, RPL26, CYTOR, ALDH1A3, CTSH, ANXA5, GCSHP5, TIMP1, TMSB4X, BEX3, TUBB3, KLF10, TCEAL9, RAN, TBK1, EIF4A1, EIF5A, FABP5, THOC3, ANXA1, SLC7A5, TMX1, MRPS10, YWHAE,
CAV1, KRT17, ZFAND1, SRSF9, UBE2L6, NAMPT, TSPAN6, MRPL14, IGFBP6, CDK4, FTH1P5, NXN, MSN, ID1, FTH1, EGFR, TUBB6, UGT1A8, LSM7, MT1H, KPNB1, CAV2, TNFRSF12A, ISG15, IFI16,
AP3S1, TBCA, MRPS17, RAB34, KRT5, ESRP1, NAE1, SMIM15, EBNA1BP2, MT1HL1, HSP90AB1, EMG1

Study: GSE7562
